# CPC019 PC3 24H-BRD-K62818989-10.0

Organism: Homo sapiens
Source: Enrichr library LINCS L1000 Chem Pert
Set type: genes differentially expressed after treatment with a drug or compound
Resource: https://clue.io/

Up-regulated or higher (33):
- ADAR (adenosine deaminase RNA specific)
- ADH5 (alcohol dehydrogenase 5 (class III), chi polypeptide)
- ALDH1L1 (aldehyde dehydrogenase 1 family member L1)
- APOE (apolipoprotein E)
- ARHGAP19 (Rho GTPase activating protein 19)
- ARHGAP22 (Rho GTPase activating protein 22)
- ATF1 (activating transcription factor 1)
- ATP1A1 (ATPase Na+/K+ transporting subunit alpha 1)
- ATXN2L (ataxin 2 like)
- CA4 (carbonic anhydrase 4)
- CCDC144A (coiled-coil domain containing 144A)
- CCKAR (cholecystokinin A receptor)
- CCND1 (cyclin D1)
- CLDN18 (claudin 18)
- CLN8 (CLN8 transmembrane ER and ERGIC protein)
- CMAS (cytidine monophosphate N-acetylneuraminic acid synthetase)
- CROCCP3 (CROCC pseudogene 3)
- DEFB1 (defensin beta 1)
- DLEC1 (DLEC1 cilia and flagella associated protein)
- DOCK9 (dedicator of cytokinesis 9)
- DUSP22 (dual specificity phosphatase 22)
- FIS1 (fission, mitochondrial 1)
- GADD45B (growth arrest and DNA damage inducible beta)
- HESX1 (HESX homeobox 1)
- HNRNPH3 (heterogeneous nuclear ribonucleoprotein H3)
- NFIB (nuclear factor I B)
- NOS3 (nitric oxide synthase 3)
- NR3C1 (nuclear receptor subfamily 3 group C member 1)
- NUP62 (nucleoporin 62)
- RASA1 (RAS p21 protein activator 1)
- SNCA (synuclein alpha)
- UGT8 (UDP glycosyltransferase 8)
- WASHC4 (WASH complex subunit 4)

Down-regulated or lower (19):
- ANXA11 (annexin A11)
- CASP1 (caspase 1)
- CD79B (CD79b molecule)
- COBLL1 (cordon-bleu WH2 repeat protein like 1)
- CTTN (cortactin)
- DMAC2L (distal membrane arm assembly component 2 like)
- EED (embryonic ectoderm development)
- FBN1 (fibrillin 1)
- GUCY1A2 (guanylate cyclase 1 soluble subunit alpha 2)
- HGFAC (HGF activator)
- IER3IP1 (immediate early response 3 interacting protein 1)
- IFNA2 (interferon alpha 2)
- LINC00652 (long independently transcribed non-coding RNA 652)
- MAPKBP1 (mitogen-activated protein kinase binding protein 1)
- STAT5B (signal transducer and activator of transcription 5B)
- TERF2IP (TERF2 interacting protein)
- TIMM17B (translocase of inner mitochondrial membrane 17B)
- TSPAN4 (tetraspanin 4)
- UBE3B (ubiquitin protein ligase E3B)
